familial combined hyperlipidemia DOID-13809 human GSE11393 sample 773
Homo sapiens, Enrichr library Disease Perturbations from GEO

Study: GSE11393
Set type: genes differentially expressed in disease samples or models against controls
Resource: http://www.ncbi.nlm.nih.gov/geo/

Up-regulated or higher (279):
CBX7, EBNA1BP2, MAPKAPK5, GLT8D1, SNHG17, FABP5, NFE2L3, CD19, PSTPIP2, SPINK1, ZBED2, PKIA, THBS1, LPL, NVL, MLLT3, AMFR, TESPA1, PBX3, YKT6, FAM3C, THUMPD2, C5orf22, DEAF1, GTF2H4,
SLC30A9, KYNU, CAMSAP2, GIN1, CETN3, TPST1, TCF4, UXS1, PID1, ATP2C1, TBC1D12, PROCR, FXYD7, IL15RA, ZNF573, PUS1, PAXIP1, C3, KLF11, MRPS2, ITM2A, ZNF45, GSDME, PLCL1, SEH1L,
MITF, WDR43, TOMM70, MSH2, NOC3L, GOLGA3, ARHGAP19, UGDH, MORC2, APOBEC3B, PHACTR4, NSF, VIPAS39, PTK2, SLC30A1, SLC61A1, DYNC1I2, TCEAL9, MRPL12, POLR2I, HLA-DPB1, SLAMF1, AMIGO2, HLA-DQA1, CXCL11,
ATP8B4, ARMC1, THYN1, PRDX4, MYO1E, TRMT61B, SERPINE2, WDR3, ZNF324, CXCL5, HDC, CEPT1, PRPSAP2, DNAAF5, IL36G, BATF, ARMCX5, SMCO4, COQ9, BTN3A3, IFT57, MRPS31, EXOSC8, NTRK1, ZNF7,
SEPTIN10, DCTN5, MEN1, OPN3, CAPN15, KCNA3, TEFM, PDGFC, XCL2, HLTF, DOCK4, PLA2G7, SDF4, C2orf42, AHR, FERMT2, HECTD3, KIFBP, MILR1, NUP37, PKD2, IFNG, NMRK1, HLX, CBR4,
SACS, HIP1, ABCB4, HIRA, BORA, EBI3, CCL24, CLIP2, TMEM158, CCDC90B, BTBD3, MRTO4, PDF, OLFM4, TNS3, ITGB1BP1, HEY1, ID2B, MREG, IL19, PDIA3, RAP1GDS1, TNIK, TFPI, FUCA1,
CHCHD3, CCL23, AKAP12, POLI, NELFB, MRPS10, STAP1, HTRA1, MAP3K4, ADA, UBA5, LRIG1, PMS1, MTIF2, XPO1, SGPL1, MYO10, TFEC, BLCAP, TXLNA, AARS1, TNIP3, CXCL6, SGPP1, CD226,
KRT1, MSMO1, TRMT1L, ZNF302, DHRS7B, SYNGR3, TRIM36, INPP5F, DYNLL1, CLEC5A, SASH1, FCGR1CP, HMG20A, SLC2A6, SDC2, COL18A1, TDRD7, GREM1, CASP5, POU2AF1, HDHD5, RALA, FLVCR2, CXCL10, NAXD,
ZNF84, CST6, RAI14, PPP2R5E, GALNT7, PALLD, LAMP3, RAB13, DPYSL3, PRMT5, NETO2, WDR73, RPS6KC1, CRIM1, BACH2, PUS7, NME7, PPP1R17, ARMCX2, IL4, PDE4DIP, HOXB2, CCR2, AK4, ALCAM,
GTF2H5, SDF2L1, RIGI, SRPRB, GSTM3, CD96, NAE1, CR2, WNT5A, CD200, CXCL9, RNF14, FABP3, CXCL1, CENPS, ZNF140, RGS16, SPP1, RASA1, OGFOD1, BLNK, HOMER2, ACVR2A, NOL8, CTNND1,
ZNF593, MMP10, ASNS, MICAL3, MRM2, DERA, ATXN2, MSTO1, ATP7A, SELENBP1, ATXN1, SCG5, FN1, NT5E, XYLT1, INTS9, GSPT2, CD72, COA3, CCL22, C8orf33, MINPP1, MSC, ACAD8, SAV1,
MRPS17, DMXL1, TFPI2, IDO1

Down-regulated or lower (321):
ABCA1, ABCG1, ABHD5, ACP3, ACSL1, ADAM19, ADGRE3, ADGRG3, ADM, ADORA2B, ALDH1A1, ALOX5AP, ALPL, AMPD2, ANXA3, ANXA4, ANXA6, APOBEC3A, AQP9, ARG1, ARHGAP15, ATG2A, ATP2B1, BANK1, BASP1,
BCL2A1, BPI, BST1, BTNL8, C1orf56, C5AR1, CA4, CAMP, CASP8, CAT, CCNH, CCR1, CCRL2, CD163, CD1C, CD24, CD302, CD33, CD36, CD46, CD55, CD93, CDA, CDC42EP3, CDKN1C,
CEACAM3, CEACAM6, CEACAM8, CEBPD, CFAP45, CHAC1, CHD1, CHD2, CHI3L1, CHMP1B, CHST15, CHST7, CHSY1, CIDEB, CKLF, CLEC7A, CPPED1, CR1, CRISPLD2, CRTAM, CSF3R, CSGALNACT2, CTSS, CTSW, CXCL2,
CXCR1, CXCR2, CYAT1, CYP4F3, DCSTAMP, DDIT4, DEFA3, DEFA4, DENND1A, DGLUCY, DPEP2, DPYD, DUSP1, DYSF, EDN1, EGR1, EIF2S3, ETS2, EVI2B, EZR, F3, F5, F8, FAM8A1, FAR2,
FAS, FBXL5, FCAR, FCGR2A, FCGR3A, FCGR3B, FFAR2, FGL2, FGR, FKBP5, FOSB, FPR1, FPR2, G0S2, GAB2, GCA, GEM, GLUL, GNA13, GNS, GPR183, GPR65, GPRC5A, GPX3, HAL,
HCAR3, HSPA6, IFIT2, IFITM1, IFITM2, IFITM3, IFNGR1, IFRD1, IGF2R, IGLC7, IGLV1-44, IL18RAP, IL1R1, IL1R2, IL1RAP, IL6R, IMPA2, IMPDH1, IQSEC1, IRS2, ISG20, ITGAX, ITGB2, JCHAIN, JMJD1C,
JPT1, KCTD20, KDM6B, KLF4, KLHL21, KRT23, LAMB3, LCN2, LCP2, LFNG, LIF, LILRA2, LIMK2, LINC00652, LITAF, LMNB1, LOC100420758, LOC100509764, LONRF3, LPCAT1, LST1, LTF, LY6E, LY96, LYPD3,
LYSET, MANSC1, MAP3K2, MARCKS, MBOAT7, MEFV, MGAM, MKNK2, MME, MMP8, MNDA, MS4A6A, MSRB1, MTMR11, MX2, MXD1, NABP1, NADK, NAMPT, NBN, NCF1, NCF1C, NCR3, NFIL3, NINJ2,
NR1D2, NR4A3, NRIP1, NRIP3, NSMAF, NUAK2, OPHN1, OSBPL9, P2RX1, P2RY13, PADI2, PADI4, PAK1, PDK1, PELI1, PF4V1, PHACTR1, PHLDA1, PI3, PLAU, PLBD1, PLEK, PLPP3, PLXNC1, PNP,
PPARG, PPCDC, PRELID3A, PRKCB, PRMT2IP, PRR7, PSPH, PTGDS, PTGES, PTX3, PYCARD, PYGL, RAB11FIP1, RABGEF1, RAP1GAP2, RASSF2, RGS2, RHOB, RNASE2, RNASE3, RRAD, RRM2, RSRP1, RTN3, RYBP,
S100A12, S100A8, S100A9, S100P, SAMHD1, SCARF1, SCD5, SEC14L1, SEC24A, SELL, SGK1, SH3BP5, SIGLEC5, SIRPB1, SLC11A1, SLC25A37, SLC26A2, SLC2A14, SLC2A3, SLC2A9, SNAI1, SNN, SNX10, SPAG1, SPAG9,
SPON2, SRSF6, STX11, STX3, STX8, SULT1A1, SVIL, TACSTD2, TAGLN2, TBC1D5, TBXAS1, TCN1, TES, TGIF1, TGM3, THAP9-AS1, THBD, THEMIS2, TLR4, TMEM176A, TMEM176B, TNFAIP6, TNFRSF10B, TNFRSF10C, TNFRSF12A,
TNFRSF1B, TNFSF13, TNFSF14, TNFSF15, TOR1B, TREM1, TREML2, TRIB1, TTPAL, TUT7, UBAP1, UBE2V1, UTRN, VEGFA, VNN2, VNN3P, WLS, ZDHHC18, ZEB2, ZNF267, ZNF331
